# BRD-K10649245_-666_HEPG2_6.0_h_10.0_um

Organism: Homo sapiens
Source: Harmonizome dataset LINCS L1000 CMAP Signatures of Differentially Expressed Genes for Small Molecules
Set type: small molecule perturbation
Association: gene-small molecule associations by differential expression of gene following small molecule perturbation
Measurement: gene expression by L1000 assay

Increased expression (54):
RPS5, EDNRB, STON1, EPN2, IGFBP5, KYNU, LRP4, NRCAM, MDFIC, CYP1B1, MTERF3, RDX, MPPED2, PLCB1, EMP1, PTN, CES1, CDH5, CD93, SCGB2A1, HERPUD1, BHLHE41, MATN2, PDE4B, 1060P11.3,
ITM2C, MAPT, ADA2, P4HTM, PLLP, SYNM, GPX3, PDZD2, SCD, FCGBP, ABCG2, COLEC12, CD14, PLAT, CLTC, DST, LGALS3, RGCC, VSIG4, NLGN4X, NSG1, FCGR2A, LPL, SLC24A3, G0S2,
PRNP, CRABP2, MME, COL6A2

Decreased expression (27):
IGHM, EIF2S3, MYCBP, TENT5A, IRX5, MAP7, CDC45, AKR7A3, APBB2, ATP1B1, CGA, ATP2A3, CCL19, EXOSC4, MRPS30, PHACTR2, ODC1, TOX3, IKZF1, CD24, CRKL, CXCL13, RAE1, CHAC1, MBP,
COL2A1, FYB1
